Gene list: CGK-733
Species: Homo sapiens
Database: Enrichr library LINCS L1000 Chem Pert Consensus Sigs
Set type: genes differentially expressed after treatment with a drug or compound
Resource: https://maayanlab.cloud/sigcom-lincs/#/Download

Up-regulated or higher (234):
RUFY3 BIRC2 UGT2B28 SLC1A5 FOSL1 ANP32B CPNE1 PARP6 NANS S100P DNAJB2 UPP1 LPAR1 EIF5 TNFRSF17 TALDO1 DDX21 MTHFD2 AVEN PSAT1 MDK LTF GRB10 ATF4 ZIC1
RIOX2 AREG HMOX1 SPP1 NQO1 TMEM39A GMPPA HSPA9 EIF4EBP1 RGS4 ASS1 YIF1A CLC ARHGEF2 MSLN EGR2 TNFAIP6 RPS27L SEC61A1 PNO1 WAC ANK2 GAS2 MPC1 MICALL1
BCAT1 EFS EXOSC8 KLF5 PPIB ARMCX6 CTH GPX7 SIRT3 CAD CLIP2 GADD45A CDC25B DKK1 SCG2 TIMM9 ATP8B1 NFU1 ELOVL1 XBP1 WIPI1 GFPT1 LARP6 PHLDA1 DNAJB9
CHAC1 VEGFA ALG5 SPINK1 CPE VAT1 NDEL1 ICAM2 LONP1 SAMSN1 ACBD3 DDR2 KEAP1 NDUFAF4 ZNF721 STT3A SHMT2 PTS SEC61B ATF3 SH3GLB1 GOLT1B ATF1 HK2 RGS1
DDIT4 IFRD2 PSMB10 PYCR1 PTP4A3 PSPH DDX10 CCPG1 FSCN1 CRELD2 CXCL12 EIF2S2 PDGFA HERPUD1 TXNRD1 CAPN3 PCGF1 MRPS35 TBL2 PHGDH FKBP11 C5AR1 PCK2 TAF9 CA2
SSPN TMEM176B BHLHE41 CHIC2 CD55 KLF2 ZFAND1 NUPR1 EIF1 SQSTM1 TMEM87A MFAP3L SEC31A HAX1 RBM26 SLC35G2 ZNF160 CEBPG BBOX1 SLC39A14 DOK5 SH3BGR ATF5 SORBS3 PTN
FBXW12 IFI44 TSC22D3 DLC1 DMTF1 HSPBAP1 RBM34 KIF1A ASNS MUC5AC GPA33 SLC7A1 LSM5 PTX3 POSTN RCN1 MAPK13 ZNF593 PADI2 IBTK CBS TSPO HSPA1A MXRA8 KDELR3
RELB GOT1 TRIB3 SRPRB ARMCX3 LY96 DNAJA3 AIMP2 SLC7A11 CXCL8 MAP1LC3B SERPINH1 PCOLCE WDR45 HSPA5 DDIT3 TMEM267 RRAGD TGDS CDV3 HSPA13 ANK3 TUBB2B SPRY2 INHBE
PIGP GDF15 MED8 PLBD1 SLC3A2 SMOX LOX NPIPA1 POLR2I HSPA6 BGN HMGA1 SLC1A4 G0S2 AUTS2 TMEM208 HDDC2 TFG TCEA1 TSPAN8 CHI3L1 COLGALT2 XPOT IFRD1 TNFSF4
FABP5 SLC7A5 DERL2 SLC2A10 TMEM176A SLC67A1 PDIA3 STC2 FAR2

Down-regulated or lower (247):
SLC9A6, DLGAP5, KIF20A, CEP68, APMAP, COL4A5, OSBPL10, PSMD3, PLA2G2A, CLU, FBXL7, IRS1, ATP10D, SDC2, PCK1, FZD5, HNMT, SFRP1, TPM2, MITF, TSC22D1, PBK, NAT1, LMOD1, TM7SF2,
SPON1, EMP2, NXN, RBBP7, TPST2, YBX3, TOX3, TMEM14A, CST6, CAMK2N1, CTSC, MMP10, RGS2, TBC1D9, MRTFB, TRIB2, LDOC1, PLA2G15, CAV2, KIF14, ST6GAL1, CPA3, KLK3, MEIS1, PDLIM3,
TCF7L2, FABP6, ARHGEF3, MEIS2, STK26, SPTBN1, ERMP1, KIF11, RBPMS, ABHD17B, EPB41L2, CPS1, RRM2, HMGB3, CYP1B1, KRT6A, TSPAN6, FEN1, CENPF, FGFR3, CPM, DIO2, S100A9, ADA, CCNA2,
NFE2L3, CCND1, HSPB8, TFAP2C, TNFSF10, HIC2, LBH, CENPU, CRYM, KANK2, NBEA, E2F8, SNX10, SORBS1, GPX3, CEMIP2, CLSTN1, DHRS1, PDE2A, ARL6IP5, HMG20B, PPL, NUDT11, GLO1, SHROOM2,
LTA4H, REPS2, ADAM10, SYT1, RPRM, MAP7, GPRC5A, SCAMP1, KIAA0040, CDH1, FKBP1B, NTS, PAPSS1, FAM3C, CALD1, SCGB1A1, GDE1, CREG1, WWTR1, PLOD2, S100A8, AOC3, KRT13, ACTG2, EVL,
NR2F2, ATP2B4, HEBP1, OLFM1, ZNF185, TSPAN13, TNC, RARRES2, ITGA6, ATXN1, IDH2, GZMA, PRKCH, APOL1, PDZRN3, SCARB1, ARID5B, SPRR1B, PLS1, FLNA, PCP4, NUSAP1, ESR1, GZMB, ACKR3,
RBPJ, MYB, SLC26A2, ACTC1, LGMN, PTGER4, RERE, TACSTD2, CXADR, KANK1, CHRDL1, CDK1, FUCA1, CADM1, UPK1B, CSGALNACT1, SNAP25, MYCN, LEPR, FHL1, TUBB, AKR1C3, IGFBP2, LBR, ZFP36L2,
CES1, CETN2, TPSB2, ITPR1, RIN2, KLK2, SLC25A1, CD9, DES, TNS3, KRT19, SLC1A1, ADH1B, BASP1, PBXIP1, GPNMB, CXCL1, SPTSSA, TOP2A, S100A7, ELK3, ASRGL1, PBX1, APLP2, DEFB1,
PRPS1, ALDH1A2, ENC1, GALNT2, MAOA, CAPZB, COL4A6, AQP3, GNAL, PIK3R3, S100A2, NFATC3, TUBB6, MSMB, RHOB, TPSAB1, NOTCH2, CLCA2, CTSV, ABCC5, TLR4, TIAM1, BCHE, PROCR, OSR2,
PLA2G7, SPOCK1, RFC5, IMPA2, NEK2, CAV1, PALMD, ACSL1, PRSS23, PALLD, SETBP1, TKTL1, AURKA, CCNB2, STMN1, IGF2BP3, LITAF, TGM2, TCF4, RAI2, SH3BGRL, IRF6
